Set: Vinorelbine-1.5 mg/kg in Saline-Rat-Liver-5d
Species: Rattus norvegicus
Database: Enrichr library DrugMatrix
Set type: genes differentially expressed in rat or human cells and tissues after a compound
Resource: https://ntp.niehs.nih.gov/drugmatrix/

Up-regulated or higher (307):
Aadat, Abcb11, Ace, Acly, Acsl5, Acss2, Adam15, Adamtsl4, Adh1c, Adi1, Adss2, Agl, Akr1a1, Akr1d1, Alad, Alb, Anapc5, Ap2m1, Ap3m1, Apcs, Apoa2, Apoe, Arf4, Arrb2, Tat,
Atp5mc2, Atp5mc3, Bsg, C1qbp, C4bpa, C4bpb, C9, Calm2, Canx, Cavin3, Ccdc47, Ccna2, Cdc42, Cdh1, Cdk1, Cdkn2c, Cenpi, Cfi, Chmp5, Clec4f, Clu, Cmpk1, Comt, Copa, Copb2,
Copz1, Coq10a, Cox5a, Cp, Cpb2, Cpn1, Cr1l, Creld2, Csrp1, Cth, Ctsc, Ctsh, Cxcl9, Cyb5a, Cycs, Cyp1a2, Cyp2a2, Cyp2c11, Cyp2c22, Cyp2c6, Cyp3a9, Cyp4v3, Cyp51, Cyp7a1, Ddc,
Ddx1, Dek, Dnajc3, Dpagt1, Dpp4, Dynll1, Ebp, Echdc1, Echdc2, Eif4g2, Eif5, Epcam, Ephx1, Ephx2, Erp29, Esd, F10, Fabp1, Fads1, Fads2, Fah, Fam111a, Fasn, Fcf1, Fdft1,
Fgb, Gars1, Gbe1, Gc, Gda, Gldc, Golga7, Gpm6a, Gsap, Gsta2, Gstm1, Gsta3, Gstt3, Haao, Hal, Havcr1, Helz2, Hmgb2, Hmgn1, Hnrnpk, Hnrnpm, Hprt1, Hrg, Hsd17b6, HSD3B, Hspa5,
Id3, Ifrd2, Immt, Isyna1, Itih4, Jpt2, Kcna2, Kdelr2, Kifc1, Larp7, Lias, Lman1, LOC685548, Lss, Magt1, Mal2, Manf, Mat1a, Mat2b, Mdh1, Mfsd2a, Mif, Mpnd, Mrfap1, Mrpl17,
Mrps12, Mrps16, Msmo1, Mtch2, Mvd, Mvk, Ncln, Ndufb11, Ndufb5, Nedd4, Ngrn, Nipsnap3a, Nme2, Nqo1, Nrep, Nsdhl, Nsun2, Ntpcr, Ola1, Orm1, Osbpl9, P4hb, Pacc1, Pah, Papss2,
Pdia3, Pdia4, Pdlim1, Pecr, Pemt, Pfdn1, Pgam1, Pgk1, Phb2, Pitpnb, Pkig, Plbd1, Plbd2, Plg, Plin3, Plpp5, Pmm2, Ppa1, Ppm1f, Ppp2r1b, Prc1, Prdx1, Prdx4, Prelid1, Prkar2a,
Prr14, Psma1, Psma2, Psma4, Psmb10, Psmb3, Psmb9, Psmc2, Psmd2, Psmd4, Psme2, Pyroxd2, R3hdm2, Rab38, Rad23b, Rbpms2, Rdh11, Reep6, RGD1309362, RGD1565157, Rpl23, Rpl39, Rpl6, Rps20, Rrp7a,
S100a16, Sc5d, Scp2, Sdcbp, Sdf2l1, Sdhb, Sec11a, Sec22b, Sec23b, Secisbp2l, Serp1, Serpina10, Serpina3n, Serpind1, Serping1, Shfl, Siral2, Slc10a1, Slc22a18, Slc34a2, Smpd1, Snw1, Snx3, Sod1, Spc24,
Spcs3, Sptbn1, Srd5a1, Ssr1, Ssr2, Ssx2ip, Stac3, Stap2, Stat3, Stmn1, Sub1, Sult1a1, SULT1C1, Sult1e1, Sumo3, Swi5, Sypl1, Taldo1, Tars1, Tcea3, Tcp1, Tent2, Tfg, Thada, Tmed10,
Tmed7, Tmed9, Tmem176a, Tmem254, Tmem50a, Tmem97, Tmpo, Tnf, Tnfrsf9, Tprg1l, Tram1, Trap1, Trappc1, Tspan12, Tst, Ttc13, Tubb4b, Tubb5, Ube2z, Ubqln1, Ufsp2, Ugdh, Ugt2b15, Upb1, Uqcrc2,
Uso1, Usp14, Vps25, Vtn, Wdr83os, Yipf5

Down-regulated or lower (293):
Acaa1b Acaa2 Acadl Acadm Acads Acadvl Acat1 Acox1 Acsl4 Acta2 Adhfe1 Adora3 Adtrp Agt Ahcy Akr1c14 Alas1 Alas2 Alcam Aldh3a2 Amfr Ang Ankrd13c Aox1 Apoa1
Apoa5 Apoc1 As3mt Asgr2 Asic3 Atp5f1a Atp5f1c Atp5mc1 Atp5mf Atp6v0b Azgp1 Baat Babam2 Bag3 Bckdhb Bola1 Bri3 C1qa C1s C3 C5h1orf50 Ca3 Calm3 Ccl22 Ccl6
Cd14 Cd74 Cd99l2 Cdc50a Cdo1 Cebpa Cela1 Ces1c Ces1e Chpt1 Churc1 Ciao2a Clta Cmbl Cnpy3 Cops6 Cops9 Cox7b Cpt1a Crem Crot Cstb Ctsf Cxcl12 Cyp2e1
Cyp3a18 Cyp3a23-3a1 Cyp4f6 Dcaf4 Dcxr Decr1 Depp1 Dgat2 Dhfr Dhtkd1 Dio1 Dnaja2 Dpyd Echs1 Eef1b2 Eef2 Ei24 Eif4ebp1 Emc3 Enpp2 Enpp3 Etfb Ethe1 Exosc4 F5
Fabp7 Fahd1 Fcgrt Fcna Fetub Ftcd Fth1 Furin G0s2 Gamt Gch1 Gchfr Gck Gclm Ghr Gjb1 Glod5 Gls2 Glyatl2 Gnmt Gpat4 Grpel1 H1f0 Hacl1 Hadh
Hadhb Hao2 Hectd1 Herpud1 Hibadh Hikeshi Hmgb1 Hp Hsd17b10 Hsd17b2 Hsd3b7 Hspa8 Hspe1 Ibsp Icam1 Id2 Ier2 Insig2 Itih3 Khdc4 Kmo Kmt2b Lamtor2 Lcat Ldha
Lix1l LOC120101643 LOC366772 LOC679725 Lrpprc Ltap1 Lyz2 Macrod1 Map2k5 Metap1 Mgst1 Mpc1 Mrpl15 Mrpl9 Mrps23 Mrps33 Mrps35 Msrb1 Mst1 Nae1 Napa Naxd Ndfip1 Ndufa3 Ndufa5
Ndufb7 Ndufb8 Ndufs6 Nipsnap1 Nit2 Nlgn2 Nme3 Nop53 Npc2 Nrbp2 Nudt4 Oaf Osgin1 Pabir1 Pbld1 Pccb Pck1 Pdcd6 Pdia5 Pfdn2 Pfdn5 Pgap6 Pgcka1 Pgls Pgrmc1
Pitpna Pmvk Polr2c Pon2 Pop5 Popdc2 Ppcs Ppp1r3c Prph Psma6 Psmb4 Pts Pttg1ip Pxmp4 Rab11a Rab5if Rarres2 Rdh16 Rdh7 Retsat Rida Rnaset2 Rnf130 Rnf19a Rnls
Rpl10 Rpl32 Rpl35a Rps10 Rps11 Rps15 Rps17 Rps19 Rps3a Rps5 Rps6 Rps8 Rpsa Sar1b Sds Selenof Selenop Selenow Sephs1 Sephs2 Serpina3c Serpina3m Shmt2 Slc22a1 Slc25a25
Slc25a30 Slc27a2 Slc37a4 Smpdl3a Snrnp25 Sparc Spp2 Stard10 Stmp1 Sult2a1 Tacr1 Tbca Tfam Timm10 Timm13 Tmem14c Tmem150a Tmem183a Tmem205 Tmem223 Tmem256 Tomm22 Tor1a Tpt1 Trpm7
Tsc22d1 Tuba1b Txndc15 Txnip Tyrobp Ube2j2 Ubl3 Ugp2 Uqcrh Use1 Vmp1 Wbp1l Wfdc2 Xylb Ybx3 Ypel3 Zc3h15-ps3 Zfand6
